Organism: Homo sapiens
Source: Enrichr library LINCS L1000 Chem Pert
Set type: genes differentially expressed after treatment with a drug or compound
Resource: https://clue.io/

Up-regulated or higher (51):
ZNF10, WASHC3, CNOT8, APBB2, EPOR, ALDH3A2, ADSL, ASRGL1, GRID2, CBLL1, DKFZP434A062, KCND3, HUNK, CPA4, XPNPEP2, MAIP1, SNCA, PTPRC, SLC27A3, C2CD5, DYNC2LI1, STX1A, CYP2W1, TBC1D1, AGER,
LMF2, NOS2, SLC14A2, CDHR1, RFX1, RRP8, CDH3, GYS1, DMWD, DNAH9, BTF3P11, TRPM3, DRD2, AASS, DOCK6, LDLRAP1, CCL25, LINC00472, IPO7, KNG1, ADH5, C5, NSDHL, CNOT3, PTK2B,
HUS1

Down-regulated or lower (14):
ZNF83, CACNB1, PPP1R17, ZNF91, ZNF862, ZNF821, CCDC33, BUB1, TMED10, CCL5, CBX1, EPB41L2, CSNK1G1, IFNA2

Gene set: CPC006 HT29 24H-erastin-4.8
